Organism: Homo sapiens
Source: Enrichr library LINCS L1000 Chem Pert
Set type: genes differentially expressed after treatment with a drug or compound
Resource: https://clue.io/

Up-regulated or higher (82):
- ABAT (4-aminobutyrate aminotransferase)
- ABCA1 (ATP binding cassette subfamily A member 1)
- ACO2 (aconitase 2)
- ACTL8 (actin like 8)
- ADCYAP1 (adenylate cyclase activating polypeptide 1)
- AGO2 (argonaute RISC catalytic component 2)
- AKAP8L (A-kinase anchoring protein 8 like)
- AKR1B1 (aldo-keto reductase family 1 member B)
- ALDOB (aldolase, fructose-bisphosphate B)
- ANKRA2 (ankyrin repeat family A member 2)
- ANKRD12 (ankyrin repeat domain 12)
- AP2S1 (adaptor related protein complex 2 subunit sigma 1)
- ARID5B (AT-rich interaction domain 5B)
- ARL4C (ARF like GTPase 4C)
- ASRGL1 (asparaginase and isoaspartyl peptidase 1)
- ATRX (ATRX chromatin remodeler)
- AURKA (aurora kinase A)
- AURKB (aurora kinase B)
- C1orf56 (chromosome 1 open reading frame 56)
- C2orf42 (chromosome 2 open reading frame 42)
- C2orf68 (chromosome 2 open reading frame 68)
- C2orf72 (chromosome 2 open reading frame 72)
- C5 (complement C5)
- CACTIN (cactin, spliceosome C complex subunit)
- CAT (catalase)
- CCKBR (cholecystokinin B receptor)
- CCND1 (cyclin D1)
- CD81 (CD81 molecule)
- CDHR1 (cadherin related family member 1)
- CEP135 (centrosomal protein 135)
- CEP97 (centrosomal protein 97)
- CFH (complement factor H)
- CGREF1 (cell growth regulator with EF-hand domain 1)
- CIRBP (cold inducible RNA binding protein)
- CLCC1 (chloride channel CLIC like 1)
- CLDN7 (claudin 7)
- CLN3 (CLN3 lysosomal/endosomal transmembrane protein, battenin)
- CNTN1 (contactin 1)
- CYP1A2 (cytochrome P450 family 1 subfamily A member 2)
- DCUN1D4 (defective in cullin neddylation 1 domain containing 4)
- DENR (density regulated re-initiation and release factor)
- DICER1 (dicer 1, ribonuclease III)
- DIP2A (DIP2 acetate--CoA ligase A)
- DMAC2L (distal membrane arm assembly component 2 like)
- DPM2 (dolichyl-phosphate mannosyltransferase subunit 2, regulatory)
- ELOVL2 (ELOVL fatty acid elongase 2)
- EP300 (EP300 lysine acetyltransferase)
- EPB41L1 (erythrocyte membrane protein band 4.1 like 1)
- ERLIN1 (ER lipid raft associated 1)
- FBLN1 (fibulin 1)
- FKBP14 (FKBP prolyl isomerase 14)
- GRTP1 (growth hormone regulated TBC protein 1)
- HADHA (hydroxyacyl-CoA dehydrogenase trifunctional multienzyme complex subunit alpha)
- HNRNPAB (heterogeneous nuclear ribonucleoprotein A/B)
- HSP90B1 (heat shock protein 90 beta family member 1)
- HSPH1 (heat shock protein family H (Hsp110) member 1)
- IGF2BP2 (insulin like growth factor 2 mRNA binding protein 2)
- IGHM (immunoglobulin heavy constant mu)
- ILK (integrin linked kinase)
- KIF1C (kinesin family member 1C)
- LAP3 (leucine aminopeptidase 3)
- MAN2B1 (mannosidase alpha class 2B member 1)
- MAPRE3 (microtubule associated protein RP/EB family member 3)
- MELK (maternal embryonic leucine zipper kinase)
- NAXD (NAD(P)HX dehydratase)
- NR0B1 (nuclear receptor subfamily 0 group B member 1)
- NR0B2 (nuclear receptor subfamily 0 group B member 2)
- NREP (neuronal regeneration related protein)
- NRL (neural retina leucine zipper)
- PAGR1 (PAXIP1 associated glutamate rich protein 1)
- PHGDH (phosphoglycerate dehydrogenase)
- PMM2 (phosphomannomutase 2)
- PRAF2 (PRA1 domain family member 2)
- PRPF18 (pre-mRNA processing factor 18)
- PTK2B (protein tyrosine kinase 2 beta)
- RFX5 (regulatory factor X5)
- SMC1A (structural maintenance of chromosomes 1A)
- ST8SIA2 (ST8 alpha-N-acetyl-neuraminide alpha-2,8-sialyltransferase 2)
- SYNGR3 (synaptogyrin 3)
- TBC1D1 (TBC1 domain family member 1)
- TMEM258 (transmembrane protein 258)
- WASHC3 (WASH complex subunit 3)

Down-regulated or lower (84):
ACSBG1, ADH5, ADRA2A, ADRA2B, AIF1, AKAP13, AKR1C1, ALDH9A1, ALDOA, ANGEL2, APMAP, ARHGEF18, ATP2B1, ATP2B2, CALU, CCDC33, CD27, CDC14B, CDK10, CDK16, CEP85, CLEC1B, CLPP, COL8A1, COPS7B,
COPS8, CREBBP, CUL5, CYSLTR2, DCSTAMP, DHRS2, DPYD, DSCR4, DTNA, DTX2, ECEL1, EYA2, FUT9, GABBR2, GGCX, GM2A, GNRHR, H2BC8, HAVCR1, HLA-DMA, HOXA6, HPCAL4, IDH1, IGL, IL1R1,
IMPDH1, INPP5B, IPO7, JADE2, JAG1, KAT8, KCNA3, LINC01565, LRP10, NALF2, NEU2, NPRL2, NPY4R, PCM1, PSMB10, PSMC6, PTGS1, PUM2, PVR, PVRIG, RAB3GAP2, RBM6, SKIC2, TANC2, YRDC,
ZNF783, ZNF787, ZNF79, ZNF862, ZNHIT2, ZNHIT3, ZNHIT6, ZSCAN18, ZSCAN2

Gene list: CPC004 A375 6H-pifithrin- ?-10.0
